Organism: Homo sapiens
Source: Enrichr library HDSigDB Human 2021
Set type: gene signatures collected for Huntington's disease research
Resource: https://www.hdinhd.org/

Genes (54):
ACAA1, ACOT13, ALB, ARHGAP12, ARHGEF12, ARHGEF7, BTRC, C3, CAT, CCDC177, CHCHD6, COL1A1, DSG1, DSP, ECI2, ENO1, ENO2, F2, FBXW11, FN1, FRY, HBA1, HBA2, HDAC5, HSD17B4,
IDH2, MDH1, MDH2, MTUS2, MZT1, MZT2A, MZT2B, NEDD1, NFAT5, NME7, PCM1, PFN1, PGK1, PKM, PLG, PPP2R1A, PPP2R2A, PPP2R2D, PZP, SCP2, SPTAN1, THBS1, TUBG1, TUBG2, TUBGCP2,
TUBGCP3, TUBGCP4, TUBGCP5, TUBGCP6

Set: Hdac5 Interactome In Whole Brain Of Q20 And Q140 HD Mice PMID31040226
Study: PMID:31040226
